Gene list: 3hr tunicamycin
Species: Rattus norvegicus
Database: Enrichr library TG GATES 2020
Set type: genes differentially expressed in rat or human cells and tissues after a compound
Resource: https://toxico.nibiohn.go.jp/english/

Genes (46):
- Akr1c1 (aldo-keto reductase family 1, member C1)
- Aox1 (aldehyde oxidase 1)
- Arid1a (AT-rich interaction domain 1A)
- Arrdc3 (arrestin domain containing 3)
- Aspa (aspartoacylase)
- Baiap2l1 (BAR/IMD domain containing adaptor protein 2 like 1)
- Bcl2l11 (Bcl2-like 11)
- Casp8ap2 (caspase 8 associated protein 2)
- Cd38 (CD38 molecule)
- Cdc42ep4 (CDC42 effector protein 4)
- Cdkn3 (cyclin-dependent kinase inhibitor 3)
- Clec4m (C-type lectin domain family 4 member M)
- Creg1 (cellular repressor of E1A-stimulated genes 1)
- Cyp26b1 (cytochrome P450, family 26, subfamily b, polypeptide 1)
- Ddit3 (DNA-damage inducible transcript 3)
- Dpm1 (dolichyl-phosphate mannosyltransferase subunit 1, catalytic)
- Fam111a (FAM111 trypsin like peptidase A)
- Gpsm2 (G-protein signaling modulator 2)
- Hdhd2 (haloacid dehalogenase-like hydrolase domain containing 2)
- Il6r (interleukin 6 receptor)
- Inhba (inhibin subunit beta A)
- Jam2 (junctional adhesion molecule 2)
- Kif23 (kinesin family member 23)
- Klf3 (KLF transcription factor 3)
- LOC100909928 (uncharacterized LOC100909928)
- LOC100912093
- LOC100912602
- LOC102553917
- Lpin1 (lipin 1)
- Mlh1 (mutL homolog 1)
- Nedd9 (neural precursor cell expressed, developmentally down-regulated 9)
- Nif3l1 (NGG1 interacting factor 3 like 1)
- Nr1i3 (nuclear receptor subfamily 1, group I, member 3)
- Pabpn1 (poly(A) binding protein, nuclear 1)
- Pla2g12a (phospholipase A2, group XIIA)
- Pmepa1 (prostate transmembrane protein, androgen induced 1)
- Rb1 (RB transcriptional corepressor 1)
- Rsrp1 (arginine and serine rich protein 1)
- Rt1-ec2 (RT1 class Ib, locus EC2)
- Spc24 (SPC24 component of NDC80 kinetochore complex)
- Sv2b (synaptic vesicle glycoprotein 2b)
- Tfrc (transferrin receptor)
- Traf6 (TNF receptor associated factor 6)
- Zfp207 (zinc finger protein 207)
- Zfp451 (zinc finger protein 451)
- Zscan5b (zinc finger and SCAN domain containing 5B)
